Gene list: CPC002 HCC515 24H-r(-)-2,10,11-trihydroxyaporphine-10.0
Species: Homo sapiens
Database: Enrichr library LINCS L1000 Chem Pert
Set type: genes differentially expressed after treatment with a drug or compound
Resource: https://clue.io/

Up-regulated or higher (42):
ACOX1, AFF1, AIMP2, AKAP9, AKR1C1, AMDHD2, APOC4, APOE, APOOL, ARHGAP25, ARMH3, ASAP2, ASGR2, ATF4, ATXN2L, B4GALT3, BABAM2, BAIAP3, BCKDHB, BEST2, CCKBR, CDC27, CHRD, CPSF7, DICER1,
DYRK2, EEF1G, FAM184A, FBXO38, FKBP4, FRS2, GPATCH8, NHLRC2, NT5DC2, NUP133, PCNX4, PLXNA1, SLC3A2, SOX4, ST3GAL5, TAPBPL, ZNF329

Down-regulated or lower (56):
- CUL9 (cullin 9)
- ALDH4A1 (aldehyde dehydrogenase 4 family member A1)
- CLTA (clathrin light chain A)
- PXN (paxillin)
- IFT74 (intraflagellar transport 74)
- CD40 (CD40 molecule)
- ALX3 (ALX homeobox 3)
- PNLIPRP2 (pancreatic lipase related protein 2 (gene/pseudogene))
- ITGA8 (integrin subunit alpha 8)
- PRPF18 (pre-mRNA processing factor 18)
- DCAF11 (DDB1 and CUL4 associated factor 11)
- EPAS1 (endothelial PAS domain protein 1)
- CDKN2D (cyclin dependent kinase inhibitor 2D)
- RALBP1 (ralA binding protein 1)
- CD163 (CD163 molecule)
- GCLC (glutamate-cysteine ligase catalytic subunit)
- ING1 (inhibitor of growth family member 1)
- KLHL22 (kelch like family member 22)
- NOTCH1 (notch receptor 1)
- ARHGAP35 (Rho GTPase activating protein 35)
- PRAF2 (PRA1 domain family member 2)
- GHITM (growth hormone inducible transmembrane protein)
- DNAJB4 (DnaJ heat shock protein family (Hsp40) member B4)
- APEX1 (apurinic/apyrimidinic endodeoxyribonuclease 1)
- COPS7B (COP9 signalosome subunit 7B)
- BZW1 (basic leucine zipper and W2 domains 1)
- GSTZ1 (glutathione S-transferase zeta 1)
- GAPDH (glyceraldehyde-3-phosphate dehydrogenase)
- MAPKAPK5-AS1 (MAPKAPK5 antisense RNA 1)
- FLJ42627 (uncharacterized LOC645644)
- ASIC2 (acid sensing ion channel subunit 2)
- CD36 (CD36 molecule (CD36 blood group))
- AKAP13 (A-kinase anchoring protein 13)
- ZNF148 (zinc finger protein 148)
- TOX4 (TOX high mobility group box family member 4)
- UTP25 (UTP25 small subunit processome component)
- DIRAS3 (DIRAS family GTPase 3)
- KIF3B (kinesin family member 3B)
- TAOK2 (TAO kinase 2)
- TPI1 (triosephosphate isomerase 1)
- ARID4B (AT-rich interaction domain 4B)
- TGFB2 (transforming growth factor beta 2)
- ACSF2 (acyl-CoA synthetase family member 2)
- ARHGAP19 (Rho GTPase activating protein 19)
- RARB (retinoic acid receptor beta)
- GID8 (GID complex subunit 8 homolog)
- ARHGAP22 (Rho GTPase activating protein 22)
- PPIL2 (peptidylprolyl isomerase like 2)
- CIZ1 (CDKN1A interacting zinc finger protein 1)
- CEP76 (centrosomal protein 76)
- CHRNG (cholinergic receptor nicotinic gamma subunit)
- ADRA1A (adrenoceptor alpha 1A)
- ZNF512B (zinc finger protein 512B)
- ALMS1 (ALMS1 centrosome and basal body associated protein)
- APOC1 (apolipoprotein C1)
- NCK2 (NCK adaptor protein 2)
